Acc1 Determines Individual Biosynthesis GSE120667 1
Mus musculus, Enrichr library RNAseq Automatic GEO Signatures Mouse

Study: GSE120667
Set type: genes differentially expressed between conditions of a GEO RNA-seq study

Up-regulated or higher (250):
1600014C10Rik, Actn1, Adgrl1, Aff3, Agpat3, Akap12, Akr1c18, Als2cl, Amd2, Ankle1, Arb2a, Arid1b, Arl6ip1, Atad2, Atm, Bcl11b, Bicdl1, Birc6, Bloc1s2-ps, Brca2, Btla, Capza1-ps1, Cbx5, Ccdc50, Ccna2,
Ccr7, Cd200, Cd2ap, Cd86, Cdca7l, Cdyl2, Celsr1, Cep128, Cep295, Clcn4, Clec2i, Cnn2, Cntrl, Cog5, Coq2, Cotl1, Cpne2, Ctdsp2, Cxcr3, Cyria, Dapl1, Dcun1d2, Dennd1a, Depdc1a, Depdc1b,
Dock8, E2f8, Eefsec, Eif4ebp2, Enc1, Erbin, Esco2, Etnk1, Etv3, Evl, Fam234b, Fam78a, Fbl-ps2, Fntb, Foxm1, Foxp1, Foxred2, Fsd1l, Fyn, Gbp10, Gbp8, Gbp9, Gen1, Gm10052, Gm10146,
Gm12191, Gm12250, Gm14586, Gm2541, Gm26920, Gm28042, Gm42927, Gm45140, Gm4735, Gm5511, Gm6793, Grap2, Gvin-ps6, H2-T24, H2ax, Hcfc1, Hectd1, Hectd2, Herc2, Hipk1, Hivep2, Hnrnpr, Htt, Ifi47, Igfbp4,
Ikzf1, Il6ra, Rif1, Ipcef1, Itga6, Jak2, Kif11, Kif15, Mpp1, Knl1, Lef1, Lgals9, Lif, Lrch1, Lyrm7, Mad2l1, Maml2, Man1a, Man2a1, Map3k5, Map3k8, Mbnl1, Ms4a4b, Ms4a4c, Ms4a6b,
Ms4a6d, Msh5, Mxd3, Myh9, Naa40, Nanp, Ncapd2, Nedd9, Neil3, Nfix, Nfya, Nherf1, Nlrc5, Notch2, Npas2, Nsd2, Nuf2, Nxpe3, P2rx7, Pag1, Parp3, Pde11a, Pde5a, Pdlim1, Pglyrp2,
Phf11a, Phf11b, Phf2, Pja2, Pknox1, Pou2af1, Ppm1h, Prc1, Mbp, Prkacb, Prkca, Rabgap1l, Rapgef6, Rasal3, Rassf5, Rbl1, Rcn1, Rcbtb1, Rere, Rev3l, Rhno1, Ripor2, Rnf38, Rpl30-ps8, Rragd,
Rrm1, Rundc3a, Scly, Scml4, Sephs1, Septin9, Sesn3, Sestd1, Sgpp1, Sgsh, Sh3bp5, Sh3kbp1, Skap1, Ski, Slc30a4, Slc60a1, Slfn1, Slfn2, Smarcc2, Smc2, Smc6, Smim19, Snn, Sntb1, Sp100,
Sp110, Spag5, Spc25, St8sia1, Stag2, Stat1, Steep1, Stmn1, Sun2, Sycp1, Syne2, Tafa3, Tapt1, Tasor2, Tcf20, Tcf7, Tgfbr3, Tgtp1, Tgtp2, Tlr1, Tmcc3, Tmem185b, Tmem260, Tmpo, Tnfsf8,
Tns4, Top2a, Treml2, Treml6, Trim21, Trim30a, Trim56, Ttk, Ttc39b, Ttll4, Tubgcp5, Txndc16, Uba7, Usp34, Usp6nl, Ust, Vwa5a, Wdr76, Wdr82, Wee1, Ylpm1, Zbtb18, Zdhhc8, Zfp362, Zfp36l1

Down-regulated or lower (250):
a, Abcb9, Adam8, Adamts14, Adap1, Adora2a, Alcam, Alpk2, Anxa1, Aopep, Apobr, Armc7, Armcx4, Arsb, Asb2, Atf4, Atf6, Atp8b4, B4galnt4, BC035044, Bcar1, Bhlhe40, Bsg, Bspry, C1qtnf6,
Carmil3, Casp3, Ccdc184, Ccl5, Ccr2, Ccs, Cd244a, Cd274, Cd72, Cd82, Cdkn1a, Cdkn2a, Cdkn2b, Chchd10, Chlsn, Chsy1, Clec2l, Cmtm7, Coq8a, Crem, Ctla2b, Ctla4, Ctsd, Ctsw, Cxcr4,
Cyp11a1, Cyth4, D16Ertd472e, D430019H16Rik, Dennd4a, Dmwd, Dusp4, Dusp5, Egr1, Ehd1, Eif2ak3, Ell2, Emilin2, Eno1b, Eno3, Entpd1, Eomes, Epcam, Errfi1, Esm1, F2rl2, Fam20a, Fasl, Fcer1g, Fcho2,
Fcmr, Fosl2, Fscn1, Ftl1, Gad1, Gadd45b, Gadd45g, Gapdh, Gata3, Gcnt1, Gem, Gm10232, Gm10420, GM20425, Gm42674, Gna15, Gpd2, Gpr132, Gpr68, Gzmb, Gzmc, H3f3c, Havcr2, Hid1, Hip1,
Hmga1b, Hmox1, Hopx, Icos, Ier2, Ier5, Ifi202b, Ifitm1, Ifitm2, Ifng, Ifngr1, Ikzf2, Il10, Il12rb1, Il13, Il1rl1, Il24, Il2rb, Itga7, Itgae, Junb, Kcnj15, Kcnk6, Klhdc2, Klra3,
Klra5, Klrc2, Klrk1, Lag3, Lgals1, Lgals3, Litaf, Lmna, Lrrc32, Lrrk1, Ly6c1, Ly6c2, Maf, Maged1, Mapkapk2, Mcf2l, Metrnl, Mpzl2, Mt1, Mt3, Mvp, Mxd1, Myadm, Mycn, Myo1e,
Nedd4, Nfil3, Nfkbia, Niban1, Niban2, Nkg7, Nr4a1, Tec, Osbpl3, P2rx3, P2ry14, P4hb, Padi2, Pak6, Pde2a, Pear1, Pglyrp1, Phospho1, Pitpnm1, Plcd1, Plcg2, Plcl1, Plec, Ccn3, Podnl1,
Ppp1r15a, Ppp2r3a, Prdm1, Prdx4, Prf1, Procr, Prr13, Ptpn13, Ptpn5, Pygm, Relb, Rhoq, Rnf125, Sag, Rora, Rpl15-ps3, Rps2-ps13, Runx2, S100a4, S100a6, Samsn1, Sdc4, Selenbp2, Serpina3f, Serpina3g,
Sgk1, Spp1, Slc39a4, Slc41a2, Lat2, Snx18, Srgn, Srxn1, Stk32c, Ston2, Stx7, Swap70, Sytl2, Sytl3, Tagln2, Me1, Tent5a, Tent5c, Tiam1, Tigit, Tjp1, Tm6sf1, Tmem140, Tmem163, Tmem37,
Tnfaip3, Tnfrsf18, Tnfrsf4, Tnfrsf8, Tnfrsf9, Trgc2, Trgc4, Trgv2, Trib1, Trp53i11, Trpv2, Tspan4, Tspoap1, Ttc39c, Tubb6, Ubd, Ubl3, Vash1, Vps37b, Xlr5a, Zbtb16, Zbtb32, Zfp768, Zswim6, Zyx
